Organism: Homo sapiens
Source: Harmonizome dataset LINCS L1000 CMAP Chemical Perturbation Consensus Signatures
Set type: small molecule perturbation
Association: gene-small molecule associations by differential expression of gene following small molecule perturbation
Measurement: gene expression by L1000 assay

Increased expression (196):
DALRD3 BBS1 TMEM131 PABPC1 AP3D1 ZMYND8 SF3B2 KTN1 MSN SMC3 LDLRAP1 RBM6 YLPM1 ARHGAP1 DDX42 SLC38A10 GLG1 MACF1 HNRNPU CBX5 RBM26 CHD4 INPPL1 SETD4 EP400
TRRAP ZMIZ1 FLII DNAJC13 TTC28 ACTN4 PRKCSH NUCLEOLIN CLASP1 KCTD7 COL6A1 PHF3 LONP1 PLOD3 TRIM44 PHLPP1 SNRNP200 ANKRD11 EZR HERC2 PXN NPIPA1 CDK5RAP3 RERE FNBP4
DGS2 PKD1P1 RNF4 SLTM IGF2R TGOLN2 KIF3B ITPR3 PCK2 DUSP5 HIP1 CLSTN1 SART1 MVP PLCE1 PRPF8 SEMA4D CLCN6 MAN2C1 DOCK9 UBR4 JADE1 LAMP1 UPF1 CELF1
SLC2A6 MLEC TSC2 LRPAP1 PNISR PHC1 PARP1 INSR ST6GAL1 CTSL RBPMS NCSTN HERC1 JAK1 XPO6 MAEA HSP90AB1 LARP4B TCF20 TNIP2 GCN1 KLF7 TCF25 POU2AF1 HMBOX1
NISCH SFSWAP FAM184A SMURF1 TPR KIF13B PRKD2 CDK10 WDR19 TNS3 ARAP1 DNAJB2 SAFB SON CUL7 WDR59 EPHA2 RELA SNX1 WWC3 AMT ARID1A MAU2 RABEP2 SEC63
MEN1 ATP13A1 BAG6 MTCL1 HTATSF1 ILF3 DHX38 ACO2 ABCC10 DAAM2 VPS13B SPG7 YEATS2 LBH TNKS ABLIM1 MTMR3 LINC01963 NCOA1 KAT7 SNRNP70 SEC16A PABPC4 ZZEF1 ESYT1
HSP90B1 NCOR1 SYNE1 SZT2 DNMT1 BLTP1 TMEM97 FAM193A SRSF4 SETD5 MAN1C1 HNRNPA2B1 MDN1 CPEB1 SSRP1 PCSK7 ZBTB40 WBP2 MMS19 NFKB1 ENAH NUMA1 EP300 KATNIP EPB41L2
STAU1 PLXND1 TPCN1 GOLGB1 STX16 ZNF318 OBSL1 KEAP1 NSD2 RHOT2 DCTN1 GTF3C1 BMS1 SUGP2 ANKS1A AHNAK HCFC1 MICAL1 IGF2BP2 SF3A1 HNRNPUL1

Decreased expression (319):
ASNSD1, ITGAE, SIVA1, PSMA6, FAM162A, PIGH, CINP, PSMA4, TSLIG2, NXT1, SGCB, SNRPB, LIN7B, MRPL35, COA1, RLIG1, GEMIN2, BNIP1, NDUFB1, MRPL58, CMC2, OXSM, PARPBP, MRPL42, GOLT1B,
SS18L2, FKBP3, NSL1, RBX1, NFU1, SNRPG, SKIC8, HIGD1A, PAK1IP1, CDKN3, PPP2R3C, TOX4, ATP5MJ, PUS3, TMCO1, COPS4, TMEM70, NUP37, RWDD1, TRIAP1, GGPS1, RPL26L1, SCNM1, ZNF35, SNRPB2,
CRADD, TTC1, MRPL22, TIMM8B, CCDC59, ELP5, ELOC, MCTS1, ORC4, TIPRL, ADK, CCK, COQ2, GSTO1, HUS1, TMEM14B, LSM2, TRAPPC2L, DRG1, CGRRF1, SAR1B, ACOT9, UCHL3, SSR1, ZNHIT1,
VAMP5, ARL1, GMFG, MRPL39, MIS12, TMEM38B, POLE3, ERH, CAPZA2, KLHL7, MYNN, WDR76, TIMM10, CCNH, MSR1, MED28, RWDD2B, ALG5, NRAS, ABT1, ACP1, EIF5A2, PRIM2, ZFAND1, FNTA,
ZNHIT3, POLR2F, EMC9, LIPT1, MED31, ETF1, DNAJC15, RFK, COX7B, RPL15, NGDN, ATOX1, UBE2NL, AIF1, TIPIN, ZNF226, POLB, CD58, LAGE3, NEDD8, POLR3F, UQCRQ, CGGBP1, LGALSL, MAX,
RPP40, POLR3K, RPS14P3, EMC6, MARCHF5, ITGB3BP, STEAP1, TMEM106C, YY1, CSRNP3, UBE2N, EAPP, SCN2A, TIMM17A, ATP6V0B, UQCR11, RAD51B, THUMPD2, RNF14, BIRC5, TYROBP, EMC7, SPC25, NAT1, DHRS7B,
EFCAB11, ATG12, VBP1, LSM1, AP4S1, CNIH1, PSMA2, RCN2, POLR2G, RNF7, RWDD2A, SDF2, GPN3, EIF2S1, HCCS, UBE2D4, SLC27A5, DNAJC8, C3orf52, LSM3, RPA3, SDHAF3, PNO1, ADPRM, SDHAF1,
IFT52, ITPA, THOC7, RAB40AL, POLE2, SLC25A46, CNIH4, HIGD1B, FKBP14, WASHC3, MRPS11, ATP5F1E, RCHY1, COX7A2L, THAP1, NSUN3, ZNF362, PRKAG1, THAP3, CLN5, VRK1, POLR2D, DSCC1, TSPAN6, SNRNP27,
POP4, EIF2B2, CHMP2B, MRPS22, NFYB, CRIPT, RLN1, NIT2, PEX13, COQ3, SNRPD2, YAF2, GCHFR, S100G, EIF4E2, ADRB1, CREM, HSPA14, ENY2, ARPC3, CNOT8, LYL1, MRPL34, IGFLR1, CDCA4,
FERRY3, ARPP19, MT3, ITPKA, GID8, COXFA4, POP7, EIF4A1, MCUR1, HIKESHI, GLRX2, PEX3, SPTSSA, METTL5, ADI1, HAX1, EMC3, GIN1, RXYLT1, COX7A2, LST1, CACNG3, CBX8, MAPKAPK5-AS1, ILF2,
MRPL17, CA3, PSME1, DMAC2L, COX17, JAM2, ZMAT5, MOB4, C1D, SH3BGR, MRPL13, GTF2E1, C19orf53, RABEPK, NDUFB5, GTPBP8, PSMA5, ANAPC10, MED21, PFDN1, COPS5, COPS3, MRPS15, RHEBP1, ARL3,
ZCCHC10, PSMB7, HADHA, SELENOT, NDUFB8, INTS12, AP3S1, DNAH17, PALS1, NCBP2, MGMT, TMEM242, RBMX2, NDST3, FGF3, MRPS33, MRPL33, MYCNOS, TOMM22, EXOSC9, TEX13A, CENPQ, BCAP29, CCNC, ATP5F1C,
CDKN2C, GTF3A, TAF12, HPRT1, CRYZ, DEF8, S100A13, PMS2P5, CENPX, TMEM11, PSMC1, PSME2, ATXN7L1, AK2, FKBPL, DYRK4, TP53TG1, KLF5, SF3B5

Gene list: BRD-K51322795
